Tirabrutinib_COLO 205
Homo sapiens, Harmonizome dataset Tahoe Therapeutics Tahoe 100M Perturbation Atlas

Tirabrutinib perturbation in COLO 205 cell line (Tahoe Therapeutics)

Set type: drug perturbation
Association: gene-drug perturbation associations by differential expression of gene following drug perturbation
Measurement: gene expression by RNA-seq

Increased expression (100):
- SYNE2 (spectrin repeat containing nuclear envelope protein 2)
- ZMYND8 (zinc finger MYND-type containing 8)
- NCKAP5 (NCK associated protein 5)
- SORBS1 (sorbin and SH3 domain containing 1)
- ARHGAP26 (Rho GTPase activating protein 26)
- EGLN3 (egl-9 family hypoxia inducible factor 3)
- MEIS2 (Meis homeobox 2)
- MACC1 (MET transcriptional regulator MACC1)
- FAT1 (FAT atypical cadherin 1)
- ZFP36L1 (ZFP36 like 1 zinc finger CCCH-type)
- PRKCA (protein kinase C alpha)
- DNAJC15 (DnaJ heat shock protein family (Hsp40) member C15)
- ABHD2 (abhydrolase domain containing 2, acylglycerol lipase)
- STS (steroid sulfatase)
- TXNIP (thioredoxin interacting protein)
- TRIO (trio Rho guanine nucleotide exchange factor)
- EPSTI1 (epithelial stromal interaction 1)
- ITGA6 (integrin subunit alpha 6)
- FOS (Fos proto-oncogene, AP-1 transcription factor subunit)
- IFNGR1 (interferon gamma receptor 1)
- MUC13 (mucin 13, cell surface associated)
- VMP1 (vacuole membrane protein 1)
- B2M (beta-2-microglobulin)
- ATP10B (ATPase phospholipid transporting 10B (putative))
- ASPH (aspartate beta-hydroxylase)
- MAN1A1 (mannosidase alpha class 1A member 1)
- PTGR1 (prostaglandin reductase 1)
- PRELID2 (PRELI domain containing 2)
- EZR (ezrin)
- MAML2 (mastermind like transcriptional coactivator 2)
- ETV6 (ETS variant transcription factor 6)
- BCLAF1 (BCL2 associated transcription factor 1)
- TSC22D1 (TSC22 domain family member 1)
- FOXP1 (forkhead box P1)
- ABCA1 (ATP binding cassette subfamily A member 1)
- SNTB1 (syntrophin beta 1)
- PTBP3 (polypyrimidine tract binding protein 3)
- NAALADL2 (N-acetylated alpha-linked acidic dipeptidase like 2)
- RAD51B (RAD51 paralog B)
- TC2N (tandem C2 domains, nuclear)
- DSPP (dentin sialophosphoprotein)
- PLOD2 (procollagen-lysine,2-oxoglutarate 5-dioxygenase 2)
- TXNRD1 (thioredoxin reductase 1)
- DST (dystonin)
- TRERF1 (transcriptional regulating factor 1)
- FMN1 (formin 1)
- LRBA (LPS responsive beige-like anchor protein)
- GRK3 (G protein-coupled receptor kinase 3)
- EPS8 (EGFR pathway substrate 8, signaling adaptor)
- ALPK1 (alpha kinase 1)
- NRIP1 (nuclear receptor interacting protein 1)
- ATP1B1 (ATPase Na+/K+ transporting subunit beta 1)
- AFF1 (ALF transcription elongation factor 1)
- CEMIP2 (cell migration inducing hyaluronidase 2)
- STK24 (serine/threonine kinase 24)
- TBL1XR1 (TBL1X/Y related 1)
- RAB11FIP1 (RAB11 family interacting protein 1)
- SLC12A2 (solute carrier family 12 member 2)
- LPP (LIM domain containing preferred translocation partner in lipoma)
- MAP2K6 (mitogen-activated protein kinase kinase 6)
- CATSPERB (catsper channel auxiliary subunit beta)
- GBE1 (1,4-alpha-glucan branching enzyme 1)
- RALGAPA2 (Ral GTPase activating protein catalytic subunit alpha 2)
- RHOBTB3 (Rho related BTB domain containing 3)
- CCNL1 (cyclin L1)
- MX1 (MX dynamin like GTPase 1)
- MBOAT2 (membrane bound glycerophospholipid O-acyltransferase 2)
- ZNRF3 (zinc and ring finger 3)
- TSHZ2 (teashirt zinc finger homeobox 2)
- ATXN1 (ataxin 1)
- ST14 (ST14 transmembrane serine protease matriptase)
- SPATA6L (spermatogenesis associated 6 like)
- ATP1A4 (ATPase Na+/K+ transporting subunit alpha 4)
- MAP3K1 (mitogen-activated protein kinase kinase kinase 1)
- MSI2 (musashi RNA binding protein 2)
- DDX60 (DExD/H-box helicase 60)
- ELF3 (E74 like ETS transcription factor 3)
- CPEB4 (cytoplasmic polyadenylation element binding protein 4)
- UTRN (utrophin)
- PARP8 (poly(ADP-ribose) polymerase family member 8)
- DGKH (diacylglycerol kinase eta)
- KLF3 (KLF transcription factor 3)
- SYT1 (synaptotagmin 1)
- CD46 (CD46 molecule)
- ADAM10 (ADAM metallopeptidase domain 10)
- SAMD12 (sterile alpha motif domain containing 12)
- NEDD9 (neural precursor cell expressed, developmentally down-regulated 9)
- TCF7L2 (transcription factor 7 like 2)
- ANXA4 (annexin A4)
- SH3PXD2A (SH3 and PX domains 2A)
- SCARB1 (scavenger receptor class B member 1)
- CMIP (c-Maf inducing protein)
- CYP3A5 (cytochrome P450 family 3 subfamily A member 5)
- TJP2 (tight junction protein 2)
- CDC42BPA (CDC42 binding protein kinase alpha)
- STK39 (serine/threonine kinase 39)
- FNDC3B (fibronectin type III domain containing 3B)
- CDHR2 (cadherin related family member 2)
- DENND4C (DENN domain containing 4C)
- DHRS3 (dehydrogenase/reductase 3)

Decreased expression (100):
HSPA5, TPT1, INTS6, HSP90B1, DNAJC3, GFPT1, ANKRD10, CANX, HDLBP, RRBP1, P4HB, SQSTM1, AHI1, SEC24D, HM13, ERN1, SMAD3, MAP7, TTC3, COG6, RAB7A, MORF4L2, PLSCR2, ANXA2, ZCCHC7,
ZSWIM6, RPL35A, RPL7L1, RPL34, SEC31A, MBNL2, RPS6, HLA-B, SHB, HCN1, PDIA3, IARS1, COPB2, GNB1, PERP, ARIH1, TM9SF2, COPB1, MCTP1, SLC7A1, ARF1, VCL, RPLP0, TM4SF19, PJA2,
RIGI, UGDH, PMM2, EIF1, SEC24A, PIBF1, SCD, GOLGA3, COG3, RNF213, RAB1A, FNDC3A, TNS4, GARS1, GOLGA4, SPAG9, RPL19, PABPC1, RPS24, ARFGEF2, RAB2A, TJP1, AP3B1, GNAS, MON2,
SLC38A2, PDIA5, AGR2, TMSB10, FTL, PRRC2C, SEL1L, GOLGB1, GOLGA2, BAIAP2L1, RPL23, ARL6IP1, DIS3, ANKRD17, SREBF2, SSR1, HSPH1, PIK3C2A, GOSR2, SETX, PDIA4, UFM1, SSR2, ACTG1, ARHGAP5
